Organism: Homo sapiens
Source: Harmonizome dataset LINCS L1000 CMAP Chemical Perturbation Consensus Signatures
Set type: small molecule perturbation
Association: gene-small molecule associations by differential expression of gene following small molecule perturbation
Measurement: gene expression by L1000 assay

Increased expression (441):
BDH1, INE1, ITGA9, TBXA2R, MAPK13, CCKAR, SHB, FCHO1, ODAD2, LAMA3, EFCAB14, BDKRB1, ALDOC, ZSCAN9, RPL9, TRH, PJA1, MTHFSD, TRAPPC6A, OR10H3, RPL27, EDAR, WFDC1, CERS6, PRY,
RPL30, IFNA17, RPL23A, RPS25, RPS27, PMAIP1, CACNB4, RPL39, ZKSCAN3, CD34, ZNF606, RPL41, STK38L, ZNF835, HTR1E, GPRC5D, GJD2, RPS18, ALX3, FERMT1, PRDM14, SLC24A2, TLK2, TNFRSF13B, EPS8L3,
RPS15A, AOC1, SEC61A2, MASP1, NCF2, COLGALT2, ACOT11, SEMA6D, OR52A1, BEND5, FUT2, PDK1, GGTLC2, PPP1R11, ZKSCAN4, ZNF23, CAMK1D, RPL7A, FANCE, EFR3B, CPQ, PRRG3, MTERF3, MBD5, TAC3,
FGF7, KCNMB1, PRPH2, CDCA4, CRTC1, HDAC11, ZNF35, UNC5B, ZNF223, CYP4F12, OTUB2, UBE2V1, MAX, RAB3GAP1, SOX4, PAPPA2, BEAN1, DSE, PSMG1, SLURP1, CLEC11A, TMEM51, DLG3, ADAMTS8, RPS10,
GPC4, EZH2, PPIA, CLDN17, SLC6A20, FAM32A, EPB41L1, LGI2, APLP2, SLC30A3, CACNA1I, CRIP1, ZMAT4, RPS23, PLEKHG3, DENND2D, ALK, TUT1, PAX8, SCML2, PPARD, MNMIP1, HLX, HK3, RPL7,
DEFA6, CFAP74, VIPAS39, OLA1, CCL2, PSG9, C2CD2L, PAX6, ADCYAP1R1, EPHA4, SSTR4, CTF1, ENC1, ABCC3, TFF2, CFLAR, CD82, MMP26, ANO10, ADAM20, NFE2, TPSD1, RNF39, IL36A, AK4,
PADI1, CTSE, ANXA10, ZNF528, BAZ2B, CACNG3, ECT2, INSL3, TAS2R16, CHRM2, ZNF276, DOP1B, ADD3, AQP6, BEGAIN, SLC2A3, STK38, TRHR, ZNF84, CLASRP, SLC67A1, TMSB4Y, PTK2B, TGS1, TWIST1,
LAMC2, LZTS3, SYT2, SLC16A3, AK5, TCTN1, IL6, CDK20, ZNF136, CCL1, TTTY15, KRT76, NCKAP1L, FCGRT, SLIT2, ZNF443, NHERF1, NSFL1C, GAD1, RHOBTB1, BORCS8, BPI, EEIG1, KCNQ3, NRGN,
SUN2, NOS1AP, MRC2, CCDC7, RPS14, AKAP1, RRH, NACA4P, P2RX4, GNPDA1, FGR, TUBA8, ADGRA2, DOCK6, PHYH, TLE6, KCNK10, GVINP1, MAN1C1, METTL8, GABRD, RPL37, CHI3L1, LY6G6C, EMID1,
SIPA1L1, PTGER1, TBXT, PLBD1, RPL26, ACTL6A, IQSEC2, DHRS7, SOX2, RPS24, VPREB1, SLC22A17, APOL5, ZNF623, VAMP4, LILRB3, EXPH5, IPCEF1, UTP18, KIF17, NPAP1, CRHR2, SH3PXD2A, PATZ1, ARPC3,
CYBB, CYP46A1, QTGAL, HYAL4, KRT9, FAM20B, GALNT3, P2RX1, ATP5PO, BHLHE40, SAMD14, ZNF74, ZNF415, KAT7, RUNDC3A, ZNF135, LARP6, TRIM16, CYP1A2, PRKAG2, PLCD1, DDX5, ARHGDIG, RNF24, THRB,
SNAPC1, CCR8, CUEDC1, GGT5, CHIT1, ACSL5, RABIF, PHKB, KMT2D, RING1, IMPA2, TSC22D4, ZNF821, TBC1D19, SUPT3H, CLIP3, CYP4F3, RPS13, PGM1, GPX2, HTR2A, GJA1, RPS4X, ERLIN2, VRTN,
ARCN1, HSD17B8, RAMP1, ZNF816, EDA, MDFI, PCDH7, ZNF248, ERO1A, BLZF1, CD70, OR2S2, SLC25A12, FRMD1, CDHR5, AMBN, SLC8A2, PDE1C, DNASE1, CRMP1, TMEM63A, HS3ST2, HSD17B2, RPL32, LRP3,
CRIP2, LRRN3, PLEK2, RHEBP1, EPB41L4A, ITM2A, ERN2, RETN, RPL37A, BMP4, NPPB, RHBDF2, DDAH2, CFD, SYNGR1, PRKCB, GAD2, TAC1, FTCD, CDHR1, LRP12, GRIN2A, CBLC, SUSD4, MTMR11,
ARTN, GCM1, MPPED1, HLA-G, PPP1R12B, TNK1, RPLP1, KCNA1, PPP3CC, SLC2A1, RPL31, TLL2, ELANE, WIZ, PKNOX1, ZNF468, SLCO1A2, NPPA, EFNA5, MMP12, TBCE, NTSR2, RGS3, DNTT, SLC12A8,
PLCB1, GTPBP3, TMSB10, MACROH2A2, KLK8, MINDY3, TH, BMP5, ANKRD40, MST1R, GPATCH2L, CRYBB1, PIK3R5, ACVR1B, COL4A4, ZNF117, FLCN, DNAJC24, DIO3, GRK1, VWA1, APLP1, NCOA3, SERPINB8, SETD3,
ZNF133, EPS15L1, PUS1, ZNF76, FAAH, HPSE2, ACAN, TSC22D1, SCN2B, ZNF550, OR7A17, ROR1, MTO1, LAIR1, ADAMTS1, NUMB, VNN1, RASL11B, SOX17, ZNF250, TSR2, PDZRN3, SLC15A2, CBLB, ARHGEF3,
ITGB3, TNFSF8, RPS7, KRTAP5-8, RAB17, EYA2, ENDOU, ARAP3, GPRIN2, IGSF9B, HLA-A, RGL1, TGM3, ZNF701, GJC2, KRT32

Decreased expression (245):
JMJD4, CENPM, INCENP, ICAM3, PSME4, TEX261, TRRAP, KRR1, DEDD, PACC1, ARMH3, SCO2, SLC66A2, HADHA, ETF1, MTUS1, DECR1, USP16, DUSP22, JUN, ZBTB10, PDSS2, BLMH, SMPDL3A, ZC3H7A,
PEX13, NFKB2, TTC31, PSME3, NCAPH2, ARHGAP29, RABAC1, PCCB, ZNRD2, AEN, AMD1, ZWILCH, COASY, SLC5A4, UBA5, DST, STAG1, AKAP9, BFAR, GRK3, SYCP2, IGF2BP2, OIP5, SRRM1, CSNK1G3,
ADNP2, ADGB, BBIP1, GPATCH2, ORMDL2, KIF2C, TRNAU1AP, PEX5, BBS4, TIAL1, HDAC2, RPL10, YIF1A, ASPM, AXL, POLR2D, BRCA1, ATXN7L1, UTP3, ACSL3, PRKAR2A, LSM5, TRIM13, RBM14, GLUD1,
SBNO1, REV3L, ELOVL2, INTS15, UBAC1, GIPC2, NF2, USP13, H2BC3, RAD51, GSTA3, TMEM135, HYAL2, GPR137, ZCCHC2, NSMCE4A, CCDC69, UVRAG, GALNT2, MCMBP, POP1, NRTN, COX15, TUFM, PPP2R3A,
RAB31, SLF2, TYW1, ADI1, VASH1, SKA1, EPS8L1, EFNA2, POLD1, ROPN1B, CHRNA5, PTEN, TJP1, PLAA, ENPP1, LETMD1, AUH, COMMD4, MACO1, PKMYT1, SOX10, PLIN4, CHML, ZNF668, TCTN3,
RUNDC3B, GADD45B, CGREF1, RAPGEF4, CREB3, DZIP3, TMC7, TMEM243, SLC5A6, UIMC1, NR2C2, NUP107, TXLNA, BMERB1, C2CD2, SLC16A7, CPSF6, RNF31, CHD1, NCAPH, FOXB1, BMP3, RUNX3, HACD2, PRSS23,
SNRNP25, OLAH, MRPS11, MIR22HG, ZNF3, CUTC, RECQL4, LYRM2, BTC, MTMR6, PRKAR2B, SAFB2, ZNF710, OCRL, PI15, MALT1, DTNA, SMC3, NIPAL3, MINPP1, SCD, DHRS2, SBF1, CAB39, CLCN5,
TXNDC15, QRICH1, MMP11, BCCIP, C9orf78, ORC3, KNTC1, CCL17, DXO, RAPGEF2, CXCR5, CCDC88A, TOR1A, GTF2F1, GSC2, DNAJC1, CSE1L, ARIH2, BMAL1, ZBTB24, LDB1, POLA2, NDC1, KLF13, IMMT,
GPR39, MXD4, PIERCE1, CD83, XPO4, SHOX2, EXO5, MBNL2, ANKHD1, CTDP1, SMPD2, ETHE1, MDM2, RAP1GDS1, PHB2, NFATC2IP, PPP2R2D, EHD4, IPO9, USP14, KATNIP, PARN, OSBPL9, HMG20A, TOR1B,
IFT88, RPS28, RNF115, ACP6, MVB12B, TACC2, SHLD2, IL12RB2, PIN1, AGL, BTBD1, ERLIN1, MYO10, DDX46, DENND5B, TMEM248, KPNA3, CXXC4, LRPPRC, PDCD11

Set: BRD-K97106314
